Set: LJP009 MCF7 24H-MLN-8054-0.37
Species: Homo sapiens
Database: Enrichr library LINCS L1000 Chem Pert
Set type: genes differentially expressed after treatment with a drug or compound
Resource: https://clue.io/

Up-regulated or higher (57):
ALDH1A1, ALDH1A3, ALDH3A2, AMDHD2, BASP1, BLTP2, CCND2, CD24, CDKN1A, CHGB, CRISP3, CRYBG1, CST3, CST7, CTSC, CXCL1, CYTH1, DDIT4, DEFA4, FOSL1, GPX1, H2BC21, IDS, IL32, IL6ST,
ISCU, LYZ, MDM2, MGP, MT1E, NEFH, NPTX2, NPY1R, OBSL1, P3H2, PFKFB3, PHLDA1, PITX1, PLAC8, PLK2, PLSCR3, RND3, RPS27L, RTN4, S100A2, SERPINE2, SFRP1, SGK1, SLC6A8, SVIL,
TBC1D9, TFF1, TIMP1, TRIM22, UCHL1, USP22, ZNF91

Down-regulated or lower (69):
ADAMTS1, ALCAM, AQP1, ASPN, ATAD2, ATF3, BCHE, BPHL, BTG3, C4BPA, CCDC86, CCNF, CDC45, CDCA4, CDK1, CDK2, CDT1, CEMIP, CFH, COL11A1, COL1A2, COL3A1, COL5A1, CTSK, CXADR,
DERA, DHCR7, DPT, DTL, EMX2, FAP, FGFR2, FMO5, GGH, GINS2, GREM1, GUCY1B1, HADH, HPGD, KLK5, LOC100505650, LUM, MAGEA3, MAGEA6, MELK, MME, MOXD1, MX1, NR1H2, POLE2,
PON2, PXMP2, RAMP1, RCAN1, RNASE4, SLC26A3, SLC75A1, SPINK1, SPON1, SPON2, SULF1, SUZ12, TAGLN2, THBS2, TMPO, TOP2A, VEGFA, VGLL4, ZBTB5
